Htt-N171-19Q Changed Genes In Rat Striatal Neurons GSE1918
Mus musculus, Enrichr library HDSigDB Mouse 2021

Study: GSE1918
Set type: gene signatures collected for Huntington's disease research
Resource: https://www.hdinhd.org/

Genes (38):
Ugt1a5, Mbp, Nqo1, Slc38a3, Ugt1a9, Gpnmb, Cdr2, Asns, Thrsp, Atp1a2, Cdk5rap2, Lmo4, Grin2c, Htra1, Olig1, Efhd1, Igfbp7, Hmox1, Ugt1a1, Maob, Igsf1, Pmp22, Aldh1a7, Angptl4, Kctd13,
Impact, Tesl2, Cartpt, Cdkn1a, Paqr8, Tcap, Dusp6, Marcks, F3, Frmd8, Igfbp2, Lrp10, Ahnak
